Organism: Homo sapiens
Source: Enrichr library LINCS L1000 Chem Pert
Set type: genes differentially expressed after treatment with a drug or compound
Resource: https://clue.io/

Up-regulated or higher (174):
EPHX1 ACKR3 GULP1 TYROBP MT1E RBP4 DEPP1 EGLN3 CPE MT1F CXCL10 ENPP2 GATAD1 CES1 COCH FBLN1 CALD1 ID2 SULF1 RGS1 CTSZ CCL4 CDKN1C SFRP4 LRRC15
PALLD SERPINF1 RGS5 COL6A1 MME COL6A3 CFB RGCC MYO6 COL1A2 FOLR1 ASPN PTGS1 ERBB4 EGR1 AOX1 COLEC12 MT1M ADD3 SPINT1 TTC39A ADH1B FMO2 GUSBP3 LDB2
BSG GLUL CD9 NR4A2 EPAS1 HBB F13A1 C3 HCAR3 COL11A1 TMC6 CP EPCAM PLVAP RGS16 COL3A1 GUK1 DHCR24 IGFBP5 RASGRP1 ANGPTL2 NCF2 NUPR1 ZNF91 LYN
LAMP3 TCF4 BLNK COL10A1 PDE2A SMYD3 ESR1 JUNB CCL8 EXPH5 ALOX5 NDRG1 ADIRF EFHD1 CCN2 AQP1 ATP2A3 SCGB2A1 VTCN1 FOSB CXCL9 MMP9 SELENBP1 FGG ITFG1
HLA-DQB1 THY1 FCER1G TMEM45A CFD PTPRC NTS HES1 CCN1 SPINT2 THBS2 AKAP8L ORM1 ALDH5A1 PRF1 HLA-DQA1 STS ACAT2 TTC3 RAC2 PRKAR2B NR4A1 SLC35A3 LTBP1 GPX3
LEF1 GPNMB BTG2 SDC2 EIF5A IDO1 RARRES2 SERPING1 ZFP36 CLU XIST GHR CCL5 FGFR3 CD177 STC1 CLIC5 CADM1 PDGFRA ZNF423 IL1R1 COL5A2 G0S2 GADD45B FOS
TSPAN7 NQO2 ATF3 CILP PLPPR4 KRT19 TMT1A NMU SCNN1A SELENOP TRBC1 CAMP SOX17 UBXN4 COL6A2 MDFIC IL7R IFITM1 TWIST1 RSAD2 OXCT1 CPM P2RX4 PLAU

Down-regulated or lower (88):
GTPBP8 SYNCRIP SCAND1 SPRY2 SACS EIF4E NOP56 H2AX GRWD1 CSTF1 ADGRG6 ATMIN ETV5 PLK1 FOSL1 EIF5A MRPS2 NRIP1 S100P TMX4 NOC3L MAPK6 TNFRSF10B TNPO1 CDC20
IRS2 MARCKS ATP1B1 TIMM9 CDC25B AMD1 MIA TM4SF1 TCN1 BTBD3 AURKA LASP1 NFIB ASCC3 RRS1 MET PUF60 NOL11 TUBB3 CANT1 CLTA RAE1 LDLR UTP3 PLIN2
SPINK1 BASP1 BAG3 GSPT2 DUSP6 NET1 KLHL9 KIF14 TUBB4B RAB22A KEAP1 TNFRSF1A CSE1L TIPARP RPS11 DHX15 UAP1 EFHD2 PCNA HSPA8 DUSP4 TRAPPC3 SNRPB2 RRAGA ITGA6
YTHDF1 USP1 PUM3 HOXA5 KPNA2 RNPS1 MYBPC1 CCNA2 DKK1 PIP4K2B CDC25A CDK7 CCNG1

Gene set: LJP005 A375 24H-CGP-60474-3.33
